Organism: Homo sapiens
Source: Harmonizome dataset Carcinogenome Chemical Perturbation Carcinogenicity Signatures
Set type: small molecule perturbation
Association: gene-small molecule perturbation associations by differential expression of gene following small molecule perturbation
Measurement: gene expression by L1000 assay

Increased expression (28):
ADGRE5, GPER1, DYNLT3, CCDC85B, BACE2, ATP11B, GPATCH8, STIMATE, CARMIL1, MOK, HERC6, PMM2, LCN2, ABCC5, NOTCH1, EPHA3, NUP133, KIF20A, CYCS, TXNL4B, SFTPB, MAP7, FPGS, DHDDS, DIPK1A,
ZFP36, ASXL2, CCNF

Decreased expression (24):
IARS2, LDHD, PCNA, LOC124907782, CCNB2, FBXL12, PPP2R3C, DHRS7, B4GAT1, CNDP2, NLRP2B, ADI1, PRPF4, C2CD5, FIS1, CHMP4B, PUF60, ANKRD10, YME1L1, GNAS, NUP93, HMG20B, DERA, SCRIB

Gene list: CRCGN009_HEPG2_24H:O18
(1e)-2-methyl-1-({[(methylamino)carbonyl]oxy}imino)-2-(methylsulfanyl)propane 0.66 um perturbation at 24 h in HEPG2 (Carcinogenome)
